Gene list: VAX2 KO MOUSE GSE19626 CREEDSID GENE 2371
Species: Mus musculus
Database: Enrichr library TF Perturbations Followed by Expression
Study: GSE19626
Set type: genes differentially expressed after knockdown, knockout, mutation or overexpression of the named gene
Resource: http://www.ncbi.nlm.nih.gov/geo/

Up-regulated or higher (226):
Mmp11, Rprm, Rhbdf1, Gltp, Tnfrsf25, Ch25h, Vax2, Itgam, Vamp2, Fastk, Dkk1, Alox15, Glycam1, Ppp4r3a, Ahrr, Prss22, Hoxb7, Lcn2, Fgb, Crym, Dennd2d, Rgs20, Tex15, Psca, Lmo2,
Ppbp, Sdc4, Htr2b, Calca, Ltf, Syn3, Ikzf1, Sh3bp1, Rprd2, Th, Nxph1, Cckar, Nrgn, Trim3, Ninj2, Kcnk4, Adam1a, Mos, Nlgn2, Arr3, Cfd, Dnph1, Myb, Taf7, Ctnnd1,
Meg3, Anxa9, Bst1, Trib2, Oasl2, Lama3, Cnbd2, Lce3a, Tspan32, Adrb1, Rnd2, Tle1, Adipoq, Xylt2, Kcnd1, Snhg11, Neat1, Wfdc2, Jag1, Dlk1, Npffr2, Rnf207, Fbln2, Abhd3, Cldn14,
Pon3, Atp6v1b1, Atxn7l1, Klk8, Pcp4l1, P3h3, Acp5, Kcnc4, Upk1a, Tmem260, Prph2, Prph, Foxj1, Tmem87a, Rgl2, Ppard, Mad1l1, Meig1, Cpa5, Gas7, Kif18a, Stard6, Plac8, Hspb3, Krt7, Ttc36,
Dlx6, Susd2, Cst9, Mpp2, Metap1d, Actl6b, Igfbp1, Fgd2, Tmc4, Btc, Nkx3-1, Prkaca, Pkib, Magi1, Fabp4, Gypc, Hypk, Asns, Eps8l1, Pisd, Alpk2, Irf7, P2ry4, Figla, Gpr35,
Foxq1, Bcl2l15, Prr15, Col7a1, Chrnb2, Crisp1, Muc15, Ms4a10, Rad9b, Ptpn20, FUT10, Kifc2, Mpst, Edem2, Nrbp2, Cfi, Dock8, Neurod6, Hdc, Nptx2, Scube2, Pradc1, Fetub, Tfap2d, Rpl17,
Edn2, Slc12a4, Smg6, Slc30a2, Abhd14b, Fam193b, Hp, Cidec, Agrn, Ube2c, Fam167b, Ube2l6, Opn1mw, Nlrp5, Amy1, Lpar4, Fut9, Tac1, Cyp26a1, Rtkn2, Cyp2e1, Cib1, Gckr, Asprv1, Mia, Otor,
Rictor, Tm6sf2, Bub1, Nudt6, Glra4, Tle2, Ufsp1, Galc, KIF4A, Ror1, Gpsm3, Cidea, Lgals4, Col11a2, Ggnbp1, C3, Stk35, Dlc1, Cpn2, Esrrb, Sstr2, Mat1a, Dlx1, Fbln7, Mcf2,
Bbc3, Trem1, Csf3r, Pcdhb5, Moxd1, Hoxc5, Spns2, Tnfaip3, Fam227b, Ripply3, Ly6g6c, Tie1, Mnd1, Ackr5, Slc25a42, Slc8a3, Kazn, Cd177, Vasp, Lpar3, Leng8, C4b, Dok5, Rec8

Down-regulated or lower (242):
Aadat, Abca1, Abcb11, Abhd1, Acta1, Actc1, Actn3, Ada, Adcy7, Adgrd1, Adgre5, Agrp, Agtr2, Ambp, Apln, Apod, Ar, Arhgap4, Dok1, Asb12, Asb14, Asb5, Aspn, Avil, Bdkrb1,
C1galt1, Capn6, Capza3, Cavin4, Cbx7, Ccdc136, Ccn2, Ccn5, Cd163, Cd200r1, Cd3g, Cdh3, Cep250, Chl1, Chst7, Clec4d, Clic4, Comp, Cox17, Crb1, Csmd1, Csnk2a1, Cxcl1, Cxcl2, Cxcr5,
Dcn, Dnm3os, Dpep1, Dppa4, Dpt, Edn3, Elovl2, En2, Epyc, Evi2a, Exosc8, Eya2, F13a1, Fam174b, Fbn1, Fbp2, Fmod, Folh1, Folr1, Gbp4, Gdf2, Gdpd3, Gimap6, Glipr1l2, Glra3,
Gp2, Gpnmb, Gpr45, Gzma, Hcls1, Hdac9, Hebp1, Hjurp, Hmgb4, Hoxb13, Hoxd4, Hsd17b11, Hspa5, Htr3a, Ifit1, Igfbp6, Ighg1, Ikbip, Il1r2, Il5, Inca1, Iqgap2, Irak4, Irf4, Irx3,
Irx4, Isyna1, Itih2, Itm2a, Kcnj12, Kcnj3, Kera, Klk7, Lama2, Lgr6, Lims2, Lrat, Lrp6, Lum, Ly6g6d, Magea4, Matn4, Meox1, Mios, Mixl1, Mmp2, Mmp3, Mob3b, Msc, Msln,
Mtfr2, Myl1, Myl10, Mylpf, Myot, Myoz2, Naa20, Neto1, Nhlh1, Niban1, Nkapl, Nog, Npas1, Npy1r, Odad1, Olig1, Omd, Opn1sw, Oscar, P2ry14, Pank3, Pax5, Pde1c, Phkg1, Pi16,
Pip4k2b, Pkhd1, Pkig, Plekhf1, Pln, Pmaip1, Pmel, Pomc, Popdc2, Ppara, Ppp1r17, Prg4, Prkg1, Prop1, Prr5, Ptgdr2, Ptger2, Pttg1, Pttg1ip, Pvalb, Rab27a, Rab6b, Rdm1, Rem1, Rgcc,
Rnase4, Rpa3, Rpl3l, Rsad2, S100a8, S100a9, Scn1a, Sec16b, Sema3c, Serpini2, Sfrp2, Sgcg, Spp1, Sh2d1a, Slc10a6, Slc15a5, Slc22a3, Slc26a4, Slc26a7, Slc2a9, Slc38a1, Slc52a3, Slc5a8, Smad9, Spin4,
Spink4, Spmip10, Spock1, Srrm4, Sst, Stab2, Stk17b, Sult1c2, Tac4, Tas1r1, Tax1bp1, Tcap, Tceanc2, Tcfl5, Tenm3, Tfec, Tgm1, Thbs2, Themis2, Tmem45a, Tmprss11d, Tmprss5, Tnfrsf10b, Tnfsf8, Tnnc2,
Tnni1, Tnnt3, Traf1, Trh, Trim17, Tyr, Tyrp1, Ubd, Ube2t, Upk3a, Upp2, Usp9y, Zbtb16, Zfp92, Zic3, Zp2, Zscan2
